H3K36 Sarcomagenesis Remodeling H3K27 GSE69291 1
Homo sapiens, Enrichr library RNAseq Automatic GEO Signatures Human

Study: GSE69291
Set type: genes differentially expressed between conditions of a GEO RNA-seq study

Up-regulated or higher (250):
ABCC6P1, AC004556.1, AC130360.7, ACAD8, ADAMDEC1, ADIRF, AHCYL2, AMIGO2, ANGPTL2, ANKRD28, AP000859.4, AP003419.11, APLP1, ARSJ, ASPHD1, BAG2, BCAT1, BMAL2, BPIFC, BSCL2, BST2, C18orf54, C1QL4, C1QTNF3, C1QTNF7,
C1QTNF9B, CA11, CA12, CCN1, CCN6, CCNA1, CCR10, CD151, CD55, CD70, CD82, CDHR2, CFAP126, CFI, CHPF, CHST6, CILP, CISD1, CITED1, CLDN19, CLIC4P1, CMAHP, CMTM2, CNIH1, CNOT7,
COL7A1, COMP, CROT, CRYZ, CTHRC1, CTNNAL1, CYP27B1, CYP27C1, DBIL5P2, DGKI, DIAPH3, DLX2, DLX5, DMRTA1, DNAJC22, DNALI1, DRAXIN, DRC1, DST, EDIL3, EOGT, ETV1, EVC2, F10, FAM204CP,
FAP, FAR2P2, FGD6, FGGY, FNDC4, FOXD1, FZD6, GABARAPL2, GALNT10, GFPT2, GLB1L3, GLIS1, GOLGA8F, GOLM1, GPC1, GPD2, GPR155, GPRC5C, HACD1, HDAC9, HHIPL1, HSPA4L, HSPB8, IFT80, IGF2BP1,
IP6K3, ITIH4, KCNK2, KCNMA1, KCNQ5, KIFAP3, KLHDC9, KLHL34, KNOP1P4, KREMEN1, LGR6, LMAN1L, LNX1, LRRC17, LTBP4, LXN, MAPK6, MARCHF3, MC1R, MED27, MEIS2, MELTF, MET, MFAP4, MIMS2,
MINPP1, MIPEP, MLLT11, MSX2, MT1X, MUC1, MYB, MYL10, NAP1L2, NAP1L3, NAV2, NCAPD3, NCR3LG1, NFIB, NNAT, NOVA1, NT5DC2, NT5E, NTN4, NXPH3, ODAD3, OTX1, P3H3, P4HA2, PAX6,
PCOLCE2, PCSK9, PDIA5, PDK3, PDLIM5, PFKP, PGAM1P10, PGM2L1, PGRMC1, PHKA1, PLA2G5, PLAAT3, PLCE1, PLEKHA4, PLEKHB1, PLPP5, PNMA8A, PRPH, RALGPS1, RANBP3L, REEP2, RIMS2, RNF112, ROM1, RP11-114M1.3,
RP11-339B21.8, RP11-432B6.3, RP11-511I11.2, RP11-566K11.2, RP11-5A11.2, RP11-771F20.1, RP11-77K12.7, RP11-974F13.1, RPL23AP21, RRM1, RRM2B, S100A1, S100A13, SAP30, SCCPDH, SCHIP1, SCNN1A, SCRG1, SCX, SDC4, SFRP4, SGCA, SGMS2, SIPA1L1, SIX4,
SLC35D1, SLC6A4, SMC4, SMCO2, SMPX, SMS, SNORC, SNRPN, SPINT2, SQLE, SSC5D, ST3GAL4, SYNM, SYT11, SYT3, SYT8, TBC1D3E, THYN1, TMEM171, TMEM231, TMEM233, TMEM237, TMTC1, TNN, TNNC1,
TNNI2, TRIM59, TSKS, TSPAN6, TUBB3, TUBB3P2, TWSG1, TXNRD1, U82695.9, UAP1, UBE2QL1, ULBP2, VEPH1, VXN, WEE1, WNT9A, ZBTB41, ZDBF2, ZDHHC2, ZDHHC23, ZFP37, ZMYND8, ZNF385D, ZNF699, ZNF883

Down-regulated or lower (250):
A4GALT, ABI3, AC013461.1, ACSS1, ADAMTS18, ADAP1, ADRA1B, AFAP1L2, AKNA, ANKS1B, AOAH, APBB1IP, ARHGAP26, ARHGAP30, ARHGAP32, ARHGAP45, ARHGAP6, ARHGAP9, ARHGEF26, BEX2, BHMT2, BMP4, BOC, C16orf54, CACNA1C,
CADM1, CADPS2, CASP10, CBLN4, CCN4, CD200, CD22, CDH11, CDH2, CELF2, CERS6, CHD7, CHST15, CITED2, CLMN, COL18A1, COL26A1, CORO1A, COTL1, CPED1, CPXM1, CRACR2A, CTD-2270N23.1, CTNNA3, DAZL,
DCHS1, DDI1, DENND1C, DNAH14, DOCK8, DTX4, EBF1, ECEL1, EEF1DP3, EIF4E3, ELMO1, ENPEP, ENPP5, EPHB6, ERG, ETS2, EVL, FAM167A, FBLIM1, FBXL7, FGD2, FGL2, FKBP5, FLG, FLG2,
FMNL2, FST, FXYD6, FZD1, FZD8, GAB1, GCOM1, GFI1, GIMAP1, GIMAP8, GMFG, GNAL, GPR27, HECW2, HEY2, HLA-DQA2, IGF2, IKZF1, INPP4B, IRAG2, ITGA9, JAKMIP2, JMY, KAZN, KCNA4,
KCND2, KIF21B, KLF6, KRT5, LCP2, LDHAP2, LILRA1, LRMDA, LRRC4, LRRC8C, LRRTM3, LSAMP, LYST, MAGI1, MAOB, MARCKS, MBNL3, MED13L, MGAT3, MMP20, MPV17L, MT-ND1, MTCL3, MYO1F, NAV3,
NBEAL2, NCF1, NCOA1, NEO1, NID1, NOD2, NOG, NPIPB11, NPIPB4, NPIPB5, NPTXR, NR1D1, NR1D2, NRK, NUAK2, NUP210, OLFML2A, OLFML3, OR2A42, OR52P1, P2RY1, P2RY13, PARD3B, PARVG, PCDH7,
PDGFD, PDGFRB, PELI2, PER3, PHGDH, PHLDB2, PI4KAP1, PID1, PIK3CD, PIK3R1, PILRB, PIP4K2A, PKP1, POU2AF3, PPM1H, PPM1K, PPM1L, PRAG1, PRKAR2B, PRKCB, PRR15, PSD4, PTPN6, PTPRG, PYGO1,
RANBP17, RASAL3, RASIP1, RBMS1, RGPD2, RNF152, RNF166, ROR2, RP11-141C7.2, RP11-261B23.2, RP11-57A24.2, RP11-791G16.2, RP11-87O11.1, RP11-93M12.1, RP4-595K12.1, RP5-1166A24.1, RPL21P8, SASH3, SCUBE3, SDHAP2, SEMA4D, SEMA6D, SERP2, SGK1, SH3RF3,
SHOX, SLA, SLC1A3, SLC24A4, SLCO2A1, SLCO3A1, SLIT2, SLIT3, SMAP2, SMG1P1, SNTB1, SOBP, SORBS2, SOX4, SPRY1, SSBP2, ST6GAL1, ST8SIA4, STK10, STUM, SUPT16HP1, SYN2, TBC1D3D, TEF, TES,
THBD, THBS1, THSD7B, TIMP4, TMC6, TMEM200C, TNFAIP2, TNFRSF1B, TNRC18P1, TP53I11, TRANK1, TRPC4, TSC22D1, TXNIP, UBE2E2, VCAN, VIPR1, VSIR, WDFY2, WDR72, ZBTB45P1, ZFP36L1, ZFP36L2, ZNF503, ZNF99
